# CPC006 HCC515 24H-nifedipine-10.0

Organism: Homo sapiens
Source: Enrichr library LINCS L1000 Chem Pert
Set type: genes differentially expressed after treatment with a drug or compound
Resource: https://clue.io/

Up-regulated or higher (18):
GAR1, THAP11, AP2S1, TRIM13, CD7, SNCA, C2CD5, RRP8, CDH3, EPS15, DRD2, NPR1, ESR1, ATP5MG, PPARG, ASRGL1, AMDHD2, JUN

Down-regulated or lower (11):
- CALY (calcyon neuron specific vesicular protein)
- NBR1 (NBR1 autophagy cargo receptor)
- CD93 (CD93 molecule)
- MEIS3P1 (Meis homeobox 3 pseudogene 1)
- LHX1 (LIM homeobox 1)
- MTMR7 (myotubularin related protein 7)
- MAP2K2 (mitogen-activated protein kinase kinase 2)
- NCR3 (natural cytotoxicity triggering receptor 3)
- NPM1 (nucleophosmin 1)
- NPR2 (natriuretic peptide receptor 2)
- IGFALS (insulin like growth factor binding protein acid labile subunit)
